Organism: Homo sapiens
Source: Enrichr library LINCS L1000 Chem Pert
Set type: genes differentially expressed after treatment with a drug or compound
Resource: https://clue.io/

Up-regulated or higher (36):
CD4 FLAD1 TRAM2 CUL9 PNOC PPP2R5B TCF12 INPP5B ATP6V1E1 PDE4DIP PDIA3 MAPRE3 FAM234B AHCYL2 ARHGAP35 DNAJC6 MAP4K5 ATF7IP CDV3 NPDC1 CD3G HTR5A KRIT1 RAB11FIP2 PTGDR
APBB2 CACNA1A ASS1 PHC1 NPAS2 CDC14A RAB27A CALD1 ARHGAP26 TAF6 NTRK2

Down-regulated or lower (44):
HINT1, ARPC5, ABHD2, GTF2E2, IARS2, HLTF, ZSCAN16, ZNF821, NHLRC2, NUDT21, AP1M2, NPR2, ASCL2, EID1, ASGR2, COL2A1, CEP164, FCMR, RAD50, SNHG20, ZZEF1, ADSL, ESRRA, ZSCAN12, DECR2,
RFC2, GOLPH3, BAX, BIN1, MTCL1, BRF2, ZYX, CREBL2, AIF1, CHP2, TAF1A, PTPRF, DENND1A, KLHL27, TRAM2, ATRX, UBR5, FBLN1, CCNG2

Set: CPC007 HA1E 24H-fu jmbii113b-10.0
